Gene set: CPC008 HCC515 6H-ncgc00182378-01-10.0
Species: Homo sapiens
Database: Enrichr library LINCS L1000 Chem Pert
Set type: genes differentially expressed after treatment with a drug or compound
Resource: https://clue.io/

Up-regulated or higher (100):
INF2, PTPRJ, LAP3, RNF34, UTP14A, HSP90B1, CAPN10, RFPL2, BSPRY, FOXC2, TBC1D1, TMEM258, CLN3, CPSF4, LAMB4, JUN, SMC1A, HSPG2, FAM131B, SYNGR3, LYRM1, AASS, SLC27A3, CDHR1, TJAP1,
NPEPL1, AAGAB, TAF4, POLG2, ST8SIA3, IFI44L, ETS1, HMBS, PKLR, DDX18, EML3, BDH2, ANKRD12, GABPB1, CEP97, INVS, REEP4, RPL18, JMJD7, DVL1, CASKIN2, ERLIN1, ALDOB, CYLD, ZNF83,
AKAP8L, HFE, DNMT1, HLTF, CD81, EP300, NQO2, ABCA5, ZNF586, MIA2, CXCR4, ITGB5, DICER1, NREP, NR0B1, POLD4, ANKRA2, HLF, RREB1, DCAF11, IGHM, HSPH1, HNRNPA3, RITA1, AQP1,
LOXL1, DTL, TRPM3, NR0B2, TCF12, BNC2, FNBP1, CCL25, PTK2B, CENPC, MAPRE3, BRCA2, PTMA, HNF4G, ZNF821, ITGB3, ERGIC3, CNOT3, MELK, TCP11L1, GOLGA2, PHGDH, RPA1, CRBN, IGFBP1

Down-regulated or lower (66):
IL1R1, ITFG1, SKIC2, ASMT, GPRASP3, FKBP4, NTRK2, AFM, CPNE6, CD68, PCM1, EIF5A, HESX1, ZYX, CASC3, ARMH3, MTCL1, B4GALT3, CLN3, CDC42BPA, ACTG1, EIF5B, HBB, CASP6, GREM2,
TP53BP1, TNFRSF4, PGRMC1, DCP1A, ARHGAP15, BLNK, BCL7A, ZZEF1, CMPK1, CCDC33, ARHGAP33, OR2W1, PIN1, EID1, GABBR2, ABHD5, CASP10, DLGAP1, HLA-DMA, ZSCAN12, DDX19A, CAPNS1, CLEC7A, CREBBP, CAPRIN1,
ZSCAN16, ETF1, CGREF1, CCDC40, ACVRL1, ACSBG1, DENR, CPNE3, BABAM2, BLOC1S1, H4C4, LINC01565, DSP, SEC61A2, RECK, SPAG7
